Gene set: Piracetam-2500 mg/kg in CMC-Rat-Brain-1d
Species: Rattus norvegicus
Database: Enrichr library DrugMatrix
Set type: genes differentially expressed in rat or human cells and tissues after a compound
Resource: https://ntp.niehs.nih.gov/drugmatrix/

Up-regulated or higher (303):
Acsl3, Actr10, Adora3, Auh, Agpat4, Agt, Aldoc, Ankrd13c, Ankrd46, Ap1s2, Apod, Aqp4, Arf4, Arl2bp, Arl8b, Armcx2, Atad1, Atp2b1, Atp5f1d, Atp5mc3, Atp5mf, Atp5po, Atp6ap2, Atp6v1f, Aurkc,
Bcap31, Bcas1, Bex3, Bpgm, Bsn, Btbd1, Btbd3, C1qbp, Ca8, Cadps2, Calb1, Calm3, Camk2b, Cbln1, Ccnt2, Cd74, Cdc42, Cdipt, Cdkn2c, Cert1, Cfl1, Chd7, Cipc, Ckap5, Clta,
Cltc, Cnot10, Col9a2, Cryab, Cs, Ctnnal1, Cxxc5, Cycs, Cyp26b1, Dab2ip, Ddx27, Ddx42, Decr1, Dennd5a, Dgkg, Dnajc9, Dohh, Dot1l, Drd5, Dstn, Dusp7, Dync1i2, Dynll1, Ece1, Ednrb,
Ehd1, Ei24, Eif2s2, Elavl3, Enpp2, Ephx2, Ermp1, Fam237a, Fbxw11, Fez1, Fgf9, Fgfr2, Foxa3, Fth1, Fundc1, Fyttd1, Gal, Gdf11, Gdi2, Ghdc, Glcci1, Glod5, Golga4, Gpcpd1, Gpr85,
Grid2, Grin2c, Has2, Hif1a, Hmga2, Hnrnpa1, Hnrnpk, Hnrnpm, Hpcal1, Hprt1, Hrg, Hspb6, Hspe1, Hypk, Ibsp, Igfbp5, Il16, Inhbe, Inpp5a, Inpp5f, Itga7, Itih3, Itprid2, Ivns1abp, Jmjd1c,
Kdelr2, Khdc4, Klc2, Klhl7, Kmt2c, Lamp2, Lcp1, Ldhal1, Lhfpl6, LOC100125365, Lypla2, Macroh2a1, Mag, Mapk6, Marchf6, Mbp, Mdh2, Med1, Mfn2, Micos10, Micu3, Mpnd, Msl1, Msl2, Mtss1,
Mtus1, Mxd4, Napg, Ndel1, Ndufa3, Ndufb11, Ndufv2, Necap1, Nedd4, Nefm, Nek6, Nek9, Neurod1, Nfib, Nme2, Nnat, Nptn, Nrep, Osbpl9, Pabir1, Pan3, Patj, Pax6, Pcbp1, Pdpk1,
Pgam1, Pgk1, Pgm2l1, Phyhip, Pias1, Pithd1, Pkib, Pklr, Plcxd3, Pon2, Popdc2, Ppfia4, Ppp2r1b, Ppp4r1, Prkar1a, Prkcz, Prpf38b, Prpsap2, Prrt1, Psmb2, Psmc1, Psmc5, Psmd3, Psme2, Ptcd3,
Pten, Ptpn23, Purg, Qki, Rack1, Rap1gap, Rapgef4, Rasl10b, Rbm25, Reln, RGD1565157, Rheb, Rmnd5a, Rnasek, Rpl6, Rps11, Rps7-ps20, Rps8, Sbk1, Scg5, Schip1, Scn1a, Scn1b, Sec11c, Selenof,
Selenom, Sfr1, Slc12a2, Slc12a5, Slc1a6, Slc25a4, Slc38a2, Slc4a4, Slu7, Smad5, Smim7, Sncg, Snrpel1, Son, Sostdc1, Spaca6, Spp1, Ssx2ip, Stmn3, Stx18, Sub1, Suds3, Syne1, Syngr3, Syt4,
Tacr1, Tceal9, Tcf4, Tfrc, Tgoln2, Thada, Timp4, Tmed10, Tmed7, Tmed9, Tmem256, Tmem59l, Tmem65, Tmod1, Tnc, Tob2, Top1, Tpd52l1, Tpd52l2, Tppp3, Trappc1, Trappc10, Trappc13, Trim2, Trim3,
Trpm7, Tsen34, Tspyl4, Ttc1, Uba2, Uqcrc2, Uqcrh, Urod, Use1, Usp14, Usp33, Vdac3, Vegfa, Vmp1, Vps51, Vrk3, Vsnl1, Vtn, Wbp2, Wdr54, Ybx3, Ywhae, Zdhhc20, Zfp142, Zfp180,
Zfp598, Zfx, Zswim8

Down-regulated or lower (297):
Cplx2, Map2k1, Rpl39, Git1, Prph, Sncb, Selenop, Mmd2, Cops4, Rbbp7, Camk2n1, Mfge8, Pkig, Igfbp2, Ldha, Hbs1l, Sh3bgrl3, Septin4, Map2k5, Tmt1a, Ttyh1, Rgs4, Timm13, Anapc11, Wdr1,
Cryzl1, Plp1, Cd99l2, Rit2, Fam120a, Rtl8a, Fdx2, Atp6v0b, Chmp5, Mvk, Tle5, Mrfap1, Taldo1, Cacnb3, Cldn11, Ppp3ca, Atrx, Ndufb8, Hspa5, Prelid1, Ndrg4, Rps6, Bloc1s2, Serp1, Slc17a5,
Vps72, Mllt6, Lamp1, Abcf2, Trim35, Slc17a7, Dync1li2, Alas1, Ppp2cb, Sert1, Akr1a1, Slc2a1, Snx27, Uqcc2, Ctxn1, Ddn, Nus1, Hcfc1r1, Nkain4, Adam15, Pmvk, Syt5, Atp5mc1, Bap1, Tjp1,
PMF31, Golga7, Mal2, C1h11orf58, Cx3cl1, Ywhag, Gria2, Fabp7, Rrp7a, Plec, Ccr5, Pi4ka, Atp1b1, Mt3, Rabep1, Ptpa, Zeb1, Gga3, Coa5, Ar, Apoe, Rps15, Glul, Olig1, Fasn,
Ptprn2, Sumo3, Wdr13, Pnck, Rab3a, Rraga, Baiap2, U2surp-ps1, Camta2, Dus1l, Mpp1, Nrbp1, Rgs2, Gng3, Slc6a1, Nit1, Uchl1, Enc1, Atp6v1h, Cops9, Mast3, Srsf5, Rps19, Tprg1l, Ctss,
Snw1, Nell2, Hopx, Cnp, Psmd4, Klc1, Eif3g, Ap2m1, Evi5l, Cnpy3, Cbln2, Gpr88, Synj1, S100b, Sst, Slc6a18, Pmm2, Tsc22d1, Rtn1, Csrp1, Bcr, Cspg5, Nrsn1, Dync1i1, Tbca,
Tubb4b, Puf60, Tsc2, Stmn1, Mrps5, Usp5, Swi5, Kcna2, Gng13, Spcs3, Copz1, Ypel3, Samm50, Fkbp1a, Bsg, Marcksl1, Ppp1r18, Map1a, Cox14, Psme3, Atp6v0e2, Cabp1, Atp6v1c1, Mapk8ip1, Ctbp1,
Sema6b, Acta2, Meg3, Tollip, Snn, Cxcl12, Smim48, Itm2c, Agpat1, Strn4, Pts, Cox7b, Higd2a, Ola1, Htra1, Ptp4a3, Sptbn2, Cbx6, Dpf1, Pnp, Gstt3, C18h18orf32, Mpc1, Pgap6, Lamtor4,
Plekhg5, Psmb3, Cops6, Psmd13, Cdk5, Psmb7, Gnb1, Crym, Eef1b2, Faim2, Pcsk1n, Cox7a2l, Ncdn, Penk, Anapc2, Camk2a, Tmem14c, Tomm34, Atad3a, Mobp, Sdhb, Asic3, Tyro3, Txndc15, Nap1l4,
Plcg1, Fos, Fam107a, Mbd3, Ncln, Tmem38a, Rps10, Rnd2, Acsl4, Chd3, Gda, Sparcl1, Guk1, Fbxo9, Arpc1a, Nipsnap1, Lrp1, Hpca, Tpt1, Sytl2, Grik5, Ubqln1, Tram1, Zfp469, Fam89b,
Atp13a2, Ran, Nsmf, Sparc, Gap43, Map1b, Rab11b, Gars1, Lage3, Eif5, Nlgn2, Hdac11, Phldb1, Slc4a3, Papss1, Tmem222, Cox17, Btf3, Rexo2, Pacc1, Lamtor1, Fbxl3, Selenow, Nudt3, Stx1b,
Scoc, Slpi, Clu, Ciao2b, Wscd1, Atp1a2, Manbal, Prex1, Rab6a, Ppa1, Slc48a1, S100a13, Ppp1r9b, Rab11fip5, Plk2, Atp5f1a, Chpf, Ddc, Hspa8, Vps4a, Dusp3, Grin1
